Organism: Homo sapiens
Source: CM4AI KOLF21J CRISPRi Gene Perturbation Atlas, Harmonizome

Up-regulated genes (242):
ADAD2, AGXT2, ALB, ALDH1B1, ALLC, AMIGO3, ANKRD33, ANKS4B, ARGFX, ARID3B, ARR3, ASB15, ATP6V0D2, BCAS2, BCL10, BMPER, BMPR1B, BPIFB4, BTBD16, C10orf67, C11orf87, C12orf75, C15orf62, C21orf91, CALCA,
CAVIN3, CBY2, CCER1, CCT5, CD180, CDC42EP5, CFAP141, CFHR3, CFI, CHAT, CHCHD6, CIB4, CIMIP2C, CLDN2, CLEC4C, CLEC7A, COL20A1, COL6A5, COMMD9, CPHXL2, CPLX1, CRISPLD1, CRYL1, CTXN2, CTXND2,
CUBN, CYBRD1, CYP26B1, CYP4A22, CYSRT1, DDX53, DLX3, DYTN, EDDM3A, EIF4ENIF1, ELAVL4, ENDOU, ENTREP1, EPPIN, ERH, EXPH5, FAM90A11, FAM9C, FCGR3A, FGL1, FIBIN, FKBP15, FMOD, FOXN4, FPR1,
GALP, GASK1B, GATA6, GBP6, GCSAM, GDF6, GET3, GLOD5, GLYAT, GNG13, GOLGA8K, GOLGA8T, GPT2, GSTT2B, H2BC12L, HAUS6, HDC, HHEX, HLA-DPA1, HMGA1, HOPX, HTRA3, IL18BP, IL31RA, IL6,
ITGAM, KCNA5, KHDC1L, KIF4B, KL, KLHL1, KLK11, KRT23, KRT77, KRTAP9-9, LCN15, LECT2, LHX2, LURAP1L, LY6K, MAL, MAP1LC3C, MAP3K7CL, MAZ, MBD2, MCEMP1, METTL25B, MGAT4D, MMP13, MOBP,
MPL, MPP2, MRC2, MS4A6E, MSRA, MTRF1, MUC15, MYF6, MYO1G, NEUROD2, NHERF4, NID2, NMUR2, NOTUM, NPIPA8, NPIPB8, NPIPB9, NR2E1, NR4A3, NT5DC4, NUPR1, NYAP2, OLFM4, OR1R1, OR2L5,
OR52A5, P2RY13, PALM, PALM2AKAP2, PAN3, PAQR6, PDCL2, PGLYRP3, PHOX2A, PLA2G1B, PPBP, PPP1R14D, PRELID3A, PRKAA1, PRM1, PRMT2IP, RAB20, RAB36, RASL10B, RBBP9, RBMXL1, RBP4, RGCC, RLBP1, RNF8,
ROCK2, RPP38, RRS1, SAMD15, SAP25, SCML4, SCN7A, SERPINB11, SIGLEC1, SIX1, SLC17A1, SLC22A24, SLC24A4, SLC35G5, SLC36A3, SLC46A3, SLC6A4, SLC7A4, SMIM29, SMNDC1, SP100, SPATA31G1, SPINK6, SPMIP9, SPRY2,
STPG3, STRC, SULT2A1, SUSD3, TAFA3, TAGAP, TAS2R43, TBATA, TCTN1, TGM7, TIMD4, TLR6, TM4SF1, TMEM119, TMEM147, TMEM151A, TMEM191B, TMEM266, TMEM38A, TMPRSS13, TRAPPC2B, TRIM15, TRIM48, TRPV5, TSPAN8,
TTC24, TWIST1, TXNDC8, U2AF2, UBE2G1, UGCG, UGT1A8, UQCRB, VAX2, VIT, VPS37B, VWA7, WNT7B, ZNF22, ZNF527, ZNF575, ZNF831

Silenced gene: DDX4
